Set: Per2 Synchronizes Mitotic Decidual GSE62854 1
Species: Homo sapiens
Database: Enrichr library RNAseq Automatic GEO Signatures Human
Study: GSE62854
Set type: genes differentially expressed between conditions of a GEO RNA-seq study

Up-regulated or higher (250):
ABCC4, ABHD17C, ABL2, ACKR3, ADM, AEN, AFG2B, AKAP8L, ARID3A, ARL6IP1, ATF3, ATF4, ATG2A, ATP1B3, AURKA, AVL9, AVPI1, BDNF, BEX2, BMP2, BUB1B, CADM1, CCN1, CCNB1, CCNL1,
CCT6A2P, CCT6A3P, CD274, CDC20, CDC25C, CDCA8, CDK1, CDKN2AIP, CDR2, CEBPA, CEBPB, CEP95, CIDECP1, CKS1B, CLK1, CREBRF, CRY1, CSGALNACT1, CSRNP1, CXCR4, CYLD, DDB2, DDIT3, DDX39A, DEPDC7,
DGKI, DIRC3, DNAJC1, DNAJC25, DNER, DTNA, DUSP1, DUSP10, DUSP16, DUSP5, DUSP8, DYRK3, EIF5, ELL2, EMC9, ERF, ERN1, FAM167A, FBXO28, FBXO32, FEM1C, FGD4, FICD, FLRT3, FOSL2,
FOXL2, FRAT2, GADD45A, GADD45B, GCLC, GDF15, GEM, GLCCI1, GPRC5A, H1-0, H2BC8, H4C8, HACL1, HDAC5, HELQ, HLX, HMOX1, HRK, IER5, IFIT2, IFRD1, IL4R, ILKAP, ING3, IQCB1,
IQGAP3, IRF2BP1, IRS2, IRX2, ITPRIP, JADE2, JMY, KANSL2, KBTBD2, KCMF1, KCNG3, KHDRBS3, KIF2C, KIFC3, KIT, KLF15, KLF6, KLHL21, KLHL24, KRTAP1-5, LMBR1L, LMNB1, LOXL4, LRRC37B, LURAP1L,
MAFK, MAP3K7CL, MAP7, MARCHF10, MB21D2, METRNL, METTL25B, MICALL1, MMP1, MN1, MTHFD1L, MYH3, NBPF10, NBPF14, NBPF19, NBPF26, NEDD4L, NEK2, NFIL3, NPIPB5, NPIPB6, NPIPP1, NR3C1, NR4A2, NR4A3,
NUAK1, OASL, ODC1, OSER1, OTUD1, PDE2A, PDE4D, PDLIM3, PFKFB4, PGCKA1, PGRMC2, PHF10, PHF21B, PHGDH, PIM1, PLCXD2, PLD6, PLK1, PMAIP1, POU2AF2, PPARG, PPARGC1A, PPM1D, PPP1R15A, PPP1R3C,
PROSER2, PTHLH, PTP4A1, PTX3, RASD2, RBKS, RBM24, RFK, RHBDD2, RHCG, RHOB, RLF, RP11-213G2.1, RP11-437B10.1, RP11-55J15.2, RUNX1, RUNX2, SACK1D, SBDSP1, SCG2, SDE2, SESN2, SGK1, SH3RF1, SIRT1,
SLC25A25, SLC27A2, SLC3A2, SLC4A5, SLC66A1, SLC7A5, SOCS3, SPSB1, SQSTM1, ST7, STC1, STC2, STK17A, STX3, SYNGR2, TACC3, TBC1D15, TDG, TENT5A, TG, TGFB2, TGIF1, THBD, THUMPD2, TIGD2,
TLE3, TLL1, TMEM38B, TNFRSF12A, TPX2, TRIB1, TUFT1, UBALD2, UBE2C, USP36, VWCE, WEE1, WHAMM, YOD1, YRDC, YY1AP1, ZBTB2, ZCCHC8, ZDHHC18, ZNF331, ZNF468, ZNF670, ZNF844, ZRANB1, ZXDB

Down-regulated or lower (250):
ABI2, AC025335.1, ADAM10, ADAM33, ADAMTS9, ADCY7, ADD3, AHDC1, AHSA2P, AIDA, AKT2, AL513122.1, ALAD, ALDOC, AMDHD2, ANKRD34A, ARL1, ASB3, ASIC1, B3GALNT1, B4GALNT1, B4GALT5, BACE1, C19orf12, CALHM2,
CARD9, CARNMT1, CCL8, CCNG1, CELSR1, CFH, CHST10, CLEC3B, CNTNAP1, CNTROB, CORO2A, CPED1, CXCL14, DAZAP2, DEFB124, DESI1, DGLUCY, DIRAS2, DNAJC4, DPYD, DPYSL2, DUSP3, EFNB1, EHD2, ELOVL5,
EME2, EPB41L3, EXTL2, F2RL2, FADS1, FADS2, FAM32A, FAM8A1, FNDC10, FOXL2NB, FRRS1L, G6PD, GAB3, GABRG3, GALNT1, GATD1, GDF11, GDF7, GID4, GLUL, GNG2, GPD1L, GPI, GPR155, GPR161,
GPR173, GPRC5B, GSR, GSTM2, GSTM5, HCFC1R1, HEATR3, HPCAL1, HS2ST1, HVCN1, HYCC1, IGDCC3, IGFBP1, IQSEC3, JPH4, KALRN, KANK2, KCND1, KCND3, KCNE3, KCNIP2, KHSRP, KIF3C, KLHL42, KLHL7,
LCNL1, LEPROTL1, LPCAT3, LPCAT4, LRP12, LSS, LUM, MAGT1, MAP3K6, MAPK6, MAPK7, ME1, MEIS3, METAP2, MLLT11, MRI1, MRPL16, NACAD, NAP1L5, NCBP2, NDEL1, NDRG3, NEO1, NFIX, NNAT,
NRBP2, NSUN5P1, NUDT10, NXPE3, NYNRIN, OAS2, OSTM1, PALS2, PAQR7, PARP9, PARVA, PBX2, PCBP4, PCDHA10, PCGF3, PDGFD, PER2, PGRMC1, PHETA2, PHTF1, PLA2R1, PLAGL1, PMP22, PPFIA3, PPM1M,
PRLR, PRUNE2, PSD, PTGIR, PYGL, QPRT, RAB7B, RABIF, RASL10B, RBMS1, RCBTB1, RCOR1, REEP2, RIC8B, RNF112, RNF207, RORB, ROS1, RPS6KA2, RRAS, RUFY1, S100A4, SAMD14, SCARA3, SCD,
SCN2A, SCRN2, SELENBP1, SEPTIN5, SEPTIN6, SGCE, SH2D2A, SH3BGRL, SHC1, SHISAL1, SIMC1, SKI, SLC30A4, SLC30A7, SLC35C1, SLC35E2B, SLC39A14, SMARCC2, SNAP23, SNX7, SOAT2, SPEG, SPRN, SRI, SSBP2,
STAR, STARD7, STAU2, STMN2, STXBP1, SUSD5, SV2A, SYAP1, SYNGR1, TAF7L, TCAF2, TCN2, TCTA, TEAD2, TH, THY1, TM2D3, TM7SF2, TMEM109, TMEM198B, TMEM200A, TMEM256-PLSCR3, TRAF5, TRIM14, TRIM5,
TRPS1, TSPAN32, TUBA1A, TUBB3, TYRO3, UBE2G2, UBE2N, UBE2V1, UNC5C, VAMP1, VANGL1, VDAC3, VIM, VMA21, WASF1, WDR11, WDR82, WHRN, WIPF1, WT1, ZC3H12A, ZCCHC24, ZFP90, ZNF512, ZYG11B
